Organism: Homo sapiens
Source: Enrichr library LINCS L1000 Chem Pert
Set type: genes differentially expressed after treatment with a drug or compound
Resource: https://clue.io/

Up-regulated or higher (21):
MTCL1, ZNF132, CLEC7A, ARHGAP33, EIF5A, DKFZP434A062, DICER1, ATP8A1, ZNF91, HBB, CA4, EGOT, BAHCC1, ZNF586, HDAC6, ANGPTL2, CCDC15, ARHGAP32, APEH, CUL4A, ST8SIA3

Down-regulated or lower (6):
COCH, MVB12B, MLLT11, EID1, IMPDH1, PTMA

Gene set: CPC005 MCF7 24H-trimeprazine tartrate-10.0
